Organism: Homo sapiens
Source: Enrichr library LINCS L1000 Chem Pert Consensus Sigs
Set type: genes differentially expressed after treatment with a drug or compound
Resource: https://maayanlab.cloud/sigcom-lincs/#/Download

Up-regulated or higher (247):
PDCD6, POR, PCMT1, DNAJB1, PTPN1, PNP, MYCBP, NFS1, ANKRD27, IFT57, CRLF1, SRGN, ALDOC, RMC1, MT1X, NPC1, MARK4, PNMA2, RCAN1, PRSS3, NHERF1, IFIT1, AAMDC, IQGAP2, ALDOA,
SSBP2, DPM1, MAGEA3, ADCY9, C1QB, RIDA, HMGCS1, PCSK1N, OAT, FBLN5, NQO2, MPC1, TUBB2A, CDK5, MLEC, PEG3, DHDDS, NEDD8, WASHC4, ATG2A, GNA11, RPA3, MAST3, UBE2N, EBNA1BP2,
COTL1, TRAK2, ROGDI, RPS6KA1, RAB29, CTR9, ORMDL2, BLVRA, MT2A, RUVBL2, STK17A, RAP1GAP, TUBB2B, TOR1B, TUFM, WIPI1, STOM, HDAC1, CYB5R1, GCDH, EAF2, DHRS2, ARHGAP29, CETN2, SETD3,
PRKAR2B, SLC9A6, CX3CR1, CDKN1C, CMC2, DLD, SLC1A1, GATM, TFRC, IFI6, TEX2, DHCR7, CHGB, ARHGEF18, EDNRB, TENT5A, PEX3, RHOB, HSPA1A, RTN2, LPIN1, PLA2G15, GRN, GLRX, CHCHD7,
STAR, SPINK2, FAM107A, SF3B5, ASMTL, ABCF3, CDKN1A, LIPA, CCND3, ST3GAL5, DLK1, ADARB1, NEU1, PDE6D, RAD9A, TOB1, GCA, RPS6KA2, TIGAR, WDTC1, RRP1B, GPN3, STXBP1, DCTN3, STAT1,
HPCAL1, IFT20, NEFH, MCOLN1, NDRG1, MLF1, SKAP2, RGS2, LRCH4, CYB5A, FBXO2, GMCL1, LGMN, ABCA7, HSDL2, GABARAPL2, SLC25A4, GNG7, UNC13B, ARL3, RAB11FIP1, IL32, KCTD12, HERC5, MT1E,
CSRP1, HMG20B, EZR, FKBP1B, PEPD, NDUFB3, ZBTB18, ACOT7, PTGDS, CORO1A, TBPL1, AKAP12, WDR47, GOT1, SEPHS2, MSMO1, PIK3CD, CITED2, MAGEB2, GPD1L, TSLIG3A, SGCE, UCP2, NECAP2, TSNAX,
ACTR6, JPT1, ITM2A, INSIG1, CYFIP2, SIX1, AKR1B1, VAMP1, GNAI2, ID2, CASP9, MNAT1, CAV2, MDH1, NDRG3, TUBA4A, ATP6V1D, SLC25A44, FAM117A, IDH3A, CCNE1, PPP1R16B, SNRNP25, VNN1, PEG10,
CAP1, WFS1, CHMP5, HIBCH, IMPA2, POLB, AQP4, SERPINB9, GRK5, SERPINE2, LTA4H, THEMIS2, PRPF4, TKTL1, MAOB, NME7, AGT, FOXO4, FDFT1, PIK3R4, TUBB4A, TMEM50B, MTUS1, SRP54, TSPAN13,
LPCAT1, CGA, MT1H, CCDC28A, CYP46A1, PAPSS2, POP5, LIMCH1, PBXIP1, IDI1, TAX1BP1, SNAP23, FUCA1, OPN3, FADS3, OSBPL8, TRAPPC4, NOSIP, GOLGA7, ISG15, ADRB2, TCTA

Down-regulated or lower (248):
ABCC1, ABCC4, ACKR3, ADH1C, ADI1, ADNP, AGR2, AK4, AKAP8, ALCAM, ALDH3A1, ALDH5A1, AMMECR1, ANGPTL2, ANO1, ANP32B, ANXA1, APOBEC3B, AQP9, ARGLU1, ASPN, ATF1, ATF5, ATP9A, AUTS2,
BASP1, BAZ1A, BAZ2B, BCHE, BCLAF1, BEX3, BTG3, C1R, C1S, CA12, CAPN2, CBR3, CCND1, CDK2AP1, CDKN1B, CEBPD, CFB, CKAP4, COL11A1, COL18A1, COL4A5, COL4A6, COL5A2, COL6A1, COL6A2,
CREBBP, CTSK, CTSO, CXCL14, CYTIP, DCTD, DDX17, DEK, DIAPH2, DKK1, DPP3, ECPAS, ELF1, ELF4, EPCAM, ERBB2, EREG, ESR1, ESRP1, FBLN1, FBXW4, FHL2, FKBP11, FNDC3B, FOSL1,
FOXM1, FXYD3, GABPB1, GALNT12, GALNT7, GAS2, GATAD1, GBE1, GNAS, GPX2, GREB1, GRIA2, GSAP, GSTO1, GUCY1A1, HDGF, HDGFL3, HGSNAT, HMGB1, HMGB2, HOXB2, IDO1, IFITM1, IFITM3, IL1RN,
IL7R, IRAK1, ITGB5, JADE2, KEAP1, KRT13, KRT15, KRT19, KRT5, KYNU, LAMC1, LARP1, LCN2, LMNB1, LOX, LOXL1, LRIG1, LRRC15, LRRC41, LTF, LXN, LY6E, LY75, MAP4K4, MARCKS,
MDK, MECOM, MICALL1, MLLT11, MLPH, MSL1, MSLN, MSMB, MUC16, MUC5B, MXRA5, MYC, MYO5C, MYOF, MZT2A, NBN, NCOA2, NEK3, NETO2, NFE2L2, NFKB1, NFKBIA, NPY1R, NRIP1, NSMAF,
NUCKS1, OBSL1, OGFOD3, P4HTM, PBLD, PDGFA, PDIA3, PHF11, PHF2, PKP3, PLAU, PLBD1, PLOD2, PMF1, POGK, POU2AF1, PRR7, PSCA, PSD3, PTGIS, PTX3, RAB13, RABEP2, RAD23B, RBM5,
RBMX, RCN1, RGCC, RIPK2, RNH1, RTP4, S100A10, S100A2, SCRN1, SCUBE2, SEMA3C, SENP6, SERPINH1, SIAH2, SINHCAF, SLC16A1, SLC35F2, SLC7A1, SLC7A11, SLCO1B3, SMAD3, SORBS3, SOX17, SP3, SPAG7,
SPDEF, SPON2, SPR, SPRY2, SREK1, SRSF11, ST7, STAG1, STAG2, STAT6, STC2, STEAP1, TACSTD2, TAPBP, TBC1D9, TCERG1, TFF1, TGIF1, TLK1, TMPRSS4, TNS3, TP53, TP53I3, TPBG, TRIM22,
TRIM29, TSKU, UBE2C, UBE2E1, UBE2E3, UBQLN2, UFC1, UGDH, USP22, USP3, USP7, VEGFA, VGLL4, VOPP1, WEE1, XBP1, YBX3, ZBTB10, ZBTB38, ZFP36L2, ZHX2, ZNF264, ZSCAN31

Set: HC-toxin
